# Mexiletine-350 mg/kg in CMC-Rat-Heart-1d

Organism: Rattus norvegicus
Source: Enrichr library DrugMatrix
Set type: genes differentially expressed in rat or human cells and tissues after a compound
Resource: https://ntp.niehs.nih.gov/drugmatrix/

Up-regulated or higher (338):
Abcf2, Abra, Acaa2, Acadl, Acads, Acat1, Acsl1, Acta2, Actn2, Adamts1, Adamtsl4, Ak3, Akr1a1, Amfr, Aoc3, Aph1a, Apol9a, Apoo, Aqp7, Araf, Armc10, Atf3, Atp5f1d, Atp5mc1, Atp5mc2,
Atp5mf, Atp5pb, Atp6v1c1, Bach1, Bag3, Bag6, Banf1, Bfar, Bhlhe41, Bola3, Bpnt1, Brd2, Bsg, Btg2, C18h18orf32, C1h11orf58, C20h6orf136, Capn15, Card19, Cav1, Cavin1, Cavin3, Ccl2, Ccnd2, Cd36,
Cd63, Chpt1, Ciapin1, Ckm, Clic2, Clic5, Clpp, Clu, Coa5, Coq2, Cox10, Cox14, Cox17, Cox18, Cox6a2, Cox7b, Cox8b, Crat, Cryab, Csrp1, Csrp3, Ctsd, Cyb5b, Cycs, Ddx6,
Decr1, Dgat2, Dgcr6, Dhrs7c, Dmac1, Dnlz, Echs1, Eci3, Edf1, Eef1b2, Eef1g, Eef2, Efnb3, Ehd2, Ehd4, Eif3a, Eif4a1, Emc2, Emc3, Entrep1, Etfb, Ets2, Eva1b, Fabp4, Fahd2a,
Fam76a, Fbxw5, Fhl1, Fmc1, Fth1, Gadd45a, Gatad2b, Gbe1, Gdi2, Gfpt2, Gipc2, Glod5, Got2, Gpihbp1, Gpsm1, Guk1, Habp4, Hadh, Hadhb, Herpud1, Hfe, Hhatl, Hipk2, Hmga2, Hmox1,
Hnrnpa1, Hopx, Hsbp1, Hspa8, Hspb6, Hspb7, Hspb8, Ibsp, Id1, Id3, Idh3a, Immt, Iqsec2, Irak2, Irf9, Isca1, Isg20l1, Ivd, Jam2, Kcnt1, Kdelr1, Kgd4, Klf9, Klhl41, Kmt2b,
Kmt5c, Lamtor2, Ldb3, Ldhb, Lhfpl6, Lix1l, Lmcd1, Lmod2, LOC100125365, LOC120102456, LOC685548, Macrod1, Maf1, Mag, Manbal, Mcee, Mcrip2, Mdh1, Mdh2, Me1, Med1, Mgp, Micos10, Mpc1, Mrpl11,
Mrpl27, Mrpl30, Mrpl42, Mrpl45, Mrps16, Mrps18a, Mrps18b, Mrps23, Mrps9, Mtch2, Mterf4, Mylk3, Napa, Naxe, Ndufa10l1, Ndufa3, Ndufaf8, Ndufb10, Ndufb5, Ndufb7, Ndufb8, Ndufs2, Ndufs7, Nedd4, Nipsnap1,
Nit1, Nit2, Nme2, Nop53, Nsa2, Oxa1l, P2rx5, P4hb, Pabir1, Palm2akap2, Parm1, Pcmtd2, Pdcd6, Pdk1, Pdk2, Pdk4, Pdlim1, Pdlim3, Pdrg1, Pecam1, Pecr, Per1, Perp, Pfkm, Pgk1,
Pgp, Phlda1, Phospho1, Pitpnb, Pklr, Plaat3, Plekhb2, Pln, Plpp7, Pmm2, Pnpla2, Ppa1, Ppif, Ppm1b, Ppp1cc, Ppp2r1b, Psma1, Psma4, Psmb3, Psmc4, Psmd2, Psme1, Ptp4a3, Pts, Puf60,
Qki, Rab11a, Rab11b, Raly, Ramp2, Rangrf, Rapgef5, Retreg1, Retsat, RGD1561181, Rgs5, Rhoa, Rpl10, Rpl10a, Rpl12, Rpl29, Rpl32, Rpl6, Rps17, Rps20, Rps3a, Rps6, Rpsa, Rrad, Rufy1,
Samm50, Schip1, Sdhb, Sdhd, Selenbp1, Septin2, Serf2, Serping1, Sert1, Sertad1, Sesn1, Sgcb, Slc25a20, Slc48a1, Slc4a3, Slpi, Smad5, Smtn, Smyd2, Snapin, Snip1, Sod2, Sparc, Spink8, Spop,
Srgn, Srp68, Srsf5, Stat3, Sulf2, Swi5, Sypl1, Tcea3, Tceal9, Tcp11l2, Timp2, Timp4, Tle5, Tmem126a, Tmem50b, Tmod1, Tnfrsf12a, Tnni3k, Tnnt2, Tns1, Tpd52l1, Tpm1, Tpm4, Trak2, Trap1,
Trex1, Trim63, Tsc22d1, Ube2b, Ubl4a, Ugp2, Unc119, Uqcrc2, Uqcrh, Usp2, Wbp2, Ybx1, Ywhag

Down-regulated or lower (262):
Marcks, Pcbp1, Txn1, Nedd8, Cisd1, Uhrf2, Pgap6, Calm2, Ccn3, Mrps7, Vegfa, Pnrc1, Ywhah, Scn7a, RGD1564906, Txnip, Myh11, Inpp5a, Cs, Flna, Hltf, Prpsap2, Adam15, Ccni, Klc1,
Eif5b-ps1, Lamtor1, Fhl2, Ubr5, Selenow, Lamp1, Chmp5, Wsb2, Arf4, Postn, Rtl8a, Hnrnpm, Tpt1, Acta1, Pum2, Htra3, Alas1, Tgm2, Alas2, Ddi2, Abi3bp, Mlip, Tfrc, Tppp3, Miga2,
Mxd4, Popdc2, Tmem65, Ptgfrn, Acadm, Gclm, Ccn2, Mybpc3, Pan3, Tspan12, Itm2c, Ppfibp1, Adora3, Mrps15, Slc25a4, Cdk11bl1, Kank1, Nek7, Ddit4l, Hmgn3, Ankrd10, Bzw2, Dnaaf9, Cox5a, Sorbs2,
Zfp36l1, Adprhl1, Sparcl1, Tjp1, Serpini2, Laptm4b, Map2k1, Tspan3, Sf3b2, Atp5mc3, Bckdhb, Rbbp7, Sec11a, Cd74, Cltc, Zeb1, Csde1, Fem1b, Asic3, Rnf10, Pgam1, Abhd8, Sugp2, S100a16, Coq7,
Cavin2, Vdac3, Dsp, Myadm, Fblim1, Suclg1, Gpc1, Dyrk2, Obscn, Pccb, Tubb4b, Acadvl, Nfib, Tsen34, Calm3, Ptgr2, LOC690109, Emc10, Alpk3, Fam111a, Rxrg, Clcn1, Atp1b1, Dennd5a, Thada,
Hmgn1, Snw1, Cdc42, Thap3, Bmal1, Uba2, Ctbp1, Rrp7a, Hnrnpk, Rbis, Agrn, Tcp1, Rpl21, Ldha, Babam2, St3gal6, Pfdn1, Ankrd13c, Bpgm, Tmem256, Sod1, Igfbp3, Snx3, Tmed9, Mrfap1,
Mfn2, Wdr83os, Rtn1, Tmem14c, Tpm2, Timm10, Urod, Atp5f1a, Btbd1, Anp32e, Dnpep, Mrps5, Enpep, Fat1, Igfbp5, Ccl6, Rps8, Ube2z, Dcn, Trim35, Dlat, Cog2, Arl8b, Myl3, Gnb1,
Ppp1r3c, Prph, Zfp142, Ddc, Iars1, Dock9, Ppp1cb, Pmpca, Cpt1b, Gask1b, Xirp1, Nudt21, Tln2, G0s2, Wdr13, Akap4, Dlc1, Col6a3, Abi1, Phb2, Nomo1, Arhgap21, Rnasek, Timm13, Shmt2,
Tuba1b, Ldhal1, Selenof, Gsta2, Tubb5, C1h19orf12, Arl1, Slc12a7, Lage3, Ttn, Grpel1, Ankmy2, Efr3a, Usp5, Mrpl16, Hand1, Map2k5, Egln1, Vdac2, Col5a3, Pnrc2, Dusp7, Plat, Cxxc5, Ybx3,
Gja1, Slc38a2, Esd, Ndufa5, Ubl3, Cep85, Hrc, Kcnk3, Nlgn2, Dynll1, Pole4, Rps19, Idh3g, Ptcd3, Bri3, Paqr6, Zfand6, Pdp1, Tagln, Eln, Rack1, Loxl1, Aldh6a1, Tigar, Use1,
Tnni3, Gpbp1, Pla2g5, Ccng1, Nexn, Spcs3, Trappc2, Tmed7, Fbxo6, Tagln2, Cdkn2c, Ndufb11
